Set: Nomegestrol
Species: Homo sapiens
Database: Enrichr library LINCS L1000 Chem Pert Consensus Sigs
Set type: genes differentially expressed after treatment with a drug or compound
Resource: https://maayanlab.cloud/sigcom-lincs/#/Download

Up-regulated or higher (249):
TBL1XR1, MYH2, APOD, CLCA4, CSF2RB, KLHL41, DLG5, SI, RNASE2, AP1M2, GAL, ABCA12, KHDRBS3, ADGRL2, NTS, MYOT, TNC, SPTSSA, PRKX, FUBP1, CD9, DNAJC12, DFFA, MMP2, DST,
MICU2, PUF60, GABBR1, KLK8, KRT2, CA2, PFN2, ATP2B4, SCGB2A2, RB1CC1, REG3A, FLG, PTGER3, GCG, MYCN, TSPYL5, STXBP6, UGT2A3, DDIT4, ENO3, ATP2A3, DSC1, ADAM9, KLK6, SLC26A2,
ARHGAP29, ANK2, PTPN3, DHRS2, TFF3, ATXN1, RAB33A, MS4A3, MYO1D, SCGB1D2, CST6, TPSAB1, LGR5, MAPK6, CYB5A, NNMT, GAB2, DNAJB6, IRS2, PANK3, NPY1R, LSM5, CDSN, NFIL3, PRG2,
NAP1L2, PEG3, WDFY3, CASK, MAPKAPK2, SLC25A36, ELANE, SPON1, HMOX1, CCR7, ACAT2, GEM, CRISP3, DPT, CDYL, UBQLN2, GNA11, PPP2R5A, PNLIPRP2, TPM3, NXN, PDGFRL, TPM4, CALML5, WDTC1,
COL15A1, GRAMD2B, TYRP1, CTSG, CD36, OLFML2B, MB, SLC43A3, PRKAR2B, NUDT9, MIPEP, PXDN, SRI, ALCAM, MMD, PBX1, SLN, CTNND1, TTN, S100A7, PTP4A3, DLD, IMPA2, TMPRSS3, TSPAN12,
DYNC1H1, ATF3, SLC35F2, EREG, RAP2A, KLK7, RPS6KA2, SLC23A2, ACSL1, MEIS1, COL4A5, TBC1D9, LIMCH1, SAMSN1, EFR3A, PTPRE, ETV1, MYL2, RUNX3, MAP7, WT1, SCGB2A1, CLC, CPA3, ZMYM2,
ACTN1, IL1R1, LRIG1, LCE2B, KRT1, SPARCL1, NDN, BASP1, EPS15, DAAM2, CGA, UGT2B17, MS4A12, FRY, MYOZ1, ACSM3, ABCC4, SLC29A2, DPY19L4, CAB39, FADS2, FADS1, ENOPH1, EGLN3, COQ8A,
FDPS, NYNRIN, TRIB3, RDH11, PDE8A, MYH1, FNBP1, HEPH, PRP4K, CASQ1, ASPH, PCGF3, NUP58, E2F8, GOLGA8A, ENAH, GULP1, TCEAL9, APOBEC3B, LDB3, PLEK, MMP9, ERBB4, SLC26A3, SLC39A6,
MICAL2, DNAJC6, TOX3, SLC75A1, HMG20B, GAS1, FBXO21, CILP, MYL1, APOOL, TMEM100, SMPX, KLC1, UBR4, CLIC5, SLC4A4, SST, TNNT1, BCAR3, SEL1L, KRT20, PLAT, SPON2, TPD52, XK,
MYB, TYR, MOAP1, BIRC3, DSG1, MRS2, MUC5B, RTL8C, PEG10, SLC19A2, ACTA1, NSMAF, SOAT1, DCT, RARRES1, GOLGA4, PCK1, AP1AR, TACSTD2, PARP2, MFSD12, KIT, KRT10, PLAU

Down-regulated or lower (248):
ABHD11, ACP5, ADD3, ADIRF, AGXT, AKR1C2, AKR1C3, ALB, ALDH1A1, ALDH1A2, ALDH2, ANG, ANOS1, ANXA10, AP1S2, APOBEC3G, APOL3, AQP1, ARPC3, ASXL2, ATG3, BAALC, BGN, BUD23, C5AR1,
CAPRIN1, CASP10, CBLB, CD14, CD302, CD38, CD96, CDC42EP3, CFI, CHP1, CITED1, CLEC2B, CLEC7A, CLIC3, CNOT4, COLEC12, COTL1, CP, CRK, CTPS1, CTSE, CTSS, CTSZ, CUL4B, CYBB,
DFFB, DIPK1A, DKK1, DLC1, DNAJC4, DNASE1L1, DNTT, DPP4, DPYD, EDNRA, EFEMP1, EGR1, EIF2S3, EIF3H, EIF5A, EML3, ENC1, EYA1, F5, FAR2, FBP1, FCGR2A, FEZ1, FHL1, FKBP5,
FOXD1, FSD1, FXYD1, GABRP, GATM, GCAT, GDI2, GGPS1, GGT1, GIMAP6, GNAS, GNPTAB, GPM6B, GPRC5A, GPX2, GPX7, GRK5, GSDMB, GSTP1, HMGCS2, HMGN2, HS3ST1, ID1, ID3, ID4,
IFI44, IFI6, IFIT1, IFIT3, IGFBP1, IGFBP6, IL13RA2, IL27RA, IL6ST, INHBB, ISL1, IVNS1ABP, KCNJ16, KIF5C, KLF2, KLHDC2, KLKB1, KMO, KRT19, KRT5, KYNU, LAMA4, LGALS4, LMO3, LPAR6,
LRP3, LTA4H, LTF, MAN1C1, MAPK1IP1L, MET, MGP, MID1, MLLT3, MMP7, MOXD1, MT1M, MXRA7, NEBL, NEFM, NFKBIB, NID2, NME4, NR1D2, NRN1, NRXN2, NTRK2, OAS1, OAS2, OAS3,
OASL, OLFM4, OPHN1, ORM1, PAPSS2, PAX6, PCBP2, PCDH9, PCOLCE, PDGFC, PDIA3, PEBP1, PHACTR4, PIK3IP1, PIP, PLAAT4, PLEKHO1, PLS3, PLXND1, POLR2I, PON3, PPT1, PSCA, PTGDS, PTGER4,
PTN, RAB14, RAB27A, RAP1B, RBM34, RBP4, RCBTB2, RFC2, RGS16, RHOC, RNF128, ROBO1, RSAD2, RSL1D1, RUNX1T1, SAR1A, SAT1, SCGB1A1, SCN3A, SDC2, SERPINA1, SERPINA3, SERPINA5, SERPINB1, SERPINC1,
SERPIND1, SFTPD, SH3BGRL3, SIRAL2, SIRT3, SKAP2, SLA, SLC11A1, SLC16A2, SLC2A5, SLC35G2, SLC6A14, SLPI, SMAGP, SORD, STOM, STUB1, SULT1A1, SULT1A2, SULT1C2, SUV39H1, TBC1D1, TBC1D31, TBXA2R, TDO2,
TF, TFPI2, TFR2, TGFBI, TIMP1, TINAGL1, TM4SF4, TMC5, TMEM140, TMEM185B, TMEM243, TNFRSF12A, TSPAN13, TSPAN8, TXNIP, UBE2S, VILL, VNN1, YME1L1, ZIC1, ZNF428, ZNF551, ZNF586
